Set: Markers Of Supraoptic Nucleus In Hypothalamus PMID22996553
Species: Homo sapiens
Database: Enrichr library HDSigDB Human 2021
Study: PMID:22996553
Set type: gene signatures collected for Huntington's disease research
Resource: https://www.hdinhd.org/

Genes (415):
A2M, A4GALT, ABCB1, ABCG2, ABHD15, ACP5, ACSL5, ADGRL4, ADPRH, ADRA1B, AFAP1L1, AHNAK, ANGPT2, APLNR, APOBEC3B, APOBEC3D, APOBEC3F, APOBEC3G, APOBEC3H, APOL1, APOL2, APOL3, APOL4, APOLD1, AQP1,
ARFGEF3, ARHGAP15, ARHGAP25, ARHGAP45, ARRDC4, ASPN, ATP8B3, AVP, B2M, B3GNT8, B4GALT1, BCL6B, BMP6, BST2, C1QL4, C1QTNF1, C4A, C4B, C4B_2, C5AR1, CA4, CACNA1F, CADPS2, CALCA, CAPRIN2,
CARMN, CASP1, CASP4, CASP5, CASP7, CATSPER3, CAVIN2, CBLN4, CCDC89, CCL2, CCL28, CCL5, CCRL2, CD109, CD163, CD247, CD33, CD34, CD44, CD48, CD68, CD69, CD74, CD86, CD93,
CD99, CEMIP, CES5A, CFI, CGB1, CGB2, CGB3, CGB5, CGB7, CGB8, CH25H, CHRDL1, CIITA, CITED1, CLDN5, CLEC7A, CLEC9A, CLIC1, CMTM7, CNGA3, CNN2, COL1A2, COL6A2, CP, CPED1,
CSRNP1, CSTA, CTSC, CTSH, CTSZ, CXCL9, CXCR4, CYBB, CYTIP, CYYR1, DAO, DAPL1, DDR2, DDX60, DNASE1L3, DPEP2, DRAM1, DSP, DTX3L, DUSP1, DUSP5, EBF3, ECM2, ECSCR, EDNRA,
EGR2, ELF4, EMCN, EME2, EMP1, EMX2OS, EPSTI1, ERG, ESAM, F5, FAM107A, FAM124B, FAP, FBLN5, FGL2, FIGN, FLI1, FLT1, FMOD, FOSB, FOSL2, FOXC1, FOXF1, FXYD5, GADD45B,
GALNT15, GALR3, GBP1, GBP2, GBP3, GBP5, GDF15, GEM, GFAP, GIMAP5, GLTPD2, GNG11, GNRH1, GPNMB, GPR183, GPR4, GPR65, GPRC5C, GPX8, GUCA1A, GUCA1ANB-GUCA1A, GZMA, GZMB, GZMH, HEG1,
HERPUD1, HES1, HGF, HHEX, HLA-DMB, HLA-DOA, HLA-DQA1, HLA-DQA2, HLA-DQB1, HLA-DQB2, HLA-DRA, HLA-DRB1, HLA-DRB3, HLA-DRB4, HLA-DRB5, HOXB2, HOXD11, HSPB1, HTR2A, ICAM2, ID1, ID3, IFI27, IFI27L1, IFI27L2,
IFI30, IFI44, IFI44L, IFIH1, IFITM2, IFITM3, IGF2, IL16, IL1B, IL1R1, IL3RA, IL4R, IL6R, INSC, INSYN2A, IRAK3, IRF1, ITGA1, ITGA6, ITGAL, ITIH2, ITIH5, ITPR3, JAG1, JCAD,
JUNB, KCNE4, KDR, KLF16, KLF2, KLF4, KLF6, KRTAP5-10, KRTAP5-2, KRTAP5-4, KRTAP5-7, KRTAP5-8, LAMC3, LCP1, LGALS3, LGALS9, LGALS9B, LGALS9C, LHB, LIPH, LPAR6, LUM, LYN, LYZ, MANF,
MARCO, MATN3, MCHR1, MECOM, MEDAG, MEST, MFNG, MFSD2A, MLIP, MLKL, MNDA, MPEG1, MS4A4A, MS4A4E, MS4A6A, MS4A6E, MS4A7, MSN, MUC3A, MUC3B, MYBPHL, MYCT1, MYH15, MYMK, MYO1B,
MYO5C, NEAT1, NEDD9, NES, NFE2L3, NIBAN1, NID1, NID2, NKG7, NKX6-1, NMB, NPFF, NR4A1, NR4A3, OASL, ODAM, ODAPH, OGN, OLFM4, OLFML2A, OSBPL3, OSM, OSMR, PABPC4L, PARP14,
PARP9, PATL2, PCDHGA12, PCK1, PCSK1, PECAM1, PFKFB2, PHOX2A, PKN3, PLA2G4A, PLBD1, PLCG2, PLPP4, PLS1, PLXND1, PNPLA6, POU3F2, POU3F4, PPP1R13L, PRDM1, PROK2, PROM1, PRPH, PTPRC, PTPRG,
PYHIN1, RAB20, RCSD1, RDH10, RELL1, RGS1, RGS6, RHBDF2, RHOBTB1, RNF148, RNF213, ROBO4, RTBDN, RUNX1, S100A10, SCGN, SCIN, SDF2L1, SERPINA3, SERPINB6, SFRP2, SFRP4, SIGLEC14, SIGLEC5, SIGLEC6,
SIM1, SINHCAF, SKAP1, SLC13A4, SLC15A3, SLC16A6, SLC19A3, SLC22A13, SLC35F6, SLC38A11, SLC38A5, SLC39A8, SLC43A3, SLC4A11, SLC7A2, SLCO2A1, SLCO2B1, SLFN11, SLFN13, SLIT3, SNX31, SP100, SP140, SP140L, SPACA3,
SPINK8, SPON2, SPP1, SRGN, SRL, ST6GAL1, STARD5, STEAP3, STK10, TACR3, TAGLN2, TAMALIN, TGFB1, TGFBI, THEMIS2, TIE1, TJP2, TLE3, TLR2, TMEM106A, TMEM255B, TMEM278, TMEM45A, TNFRSF1A, TNFSF13B,
TNNI2, TPD52L2, TRIM21, TTC36, TTN, UBA7, UTS2R, VEGFA, VSTM2B, WWTR1, YBX3, ZC3H12A, ZFP36, ZNF366, ZNF646
